Organism: Homo sapiens
Source: Harmonizome dataset Tahoe Therapeutics Tahoe 100M Perturbation Atlas
Set type: drug perturbation
Association: gene-drug perturbation associations by differential expression of gene following drug perturbation
Measurement: gene expression by RNA-seq

Increased expression (100):
HSP90AA1, HSP90AB1, DSPP, LMO7, MYOF, LOC102724023, MYH9, CTNNB1, MACC1, GDA, TIPARP, SPTBN1, PTPRK, MBNL2, DSTN, EXT1, NEDD4L, RPS12, EEF1A1, LOC112694756, TMC5, HSPA8, SMAD3, ADGRF1, MGAM2,
PPP1R15A, TOP2A, NCEH1, PABPC1, ENO1, KLF5, GOLGB1, AKAP13, TXNRD1, SET, NFE2L2, B2M, TMBIM6, SOS1, DST, MYL6, HNRNPA1, CANX, CEACAM6, PCBP2, GULP1, GALNT5, AKAP9, SYNE2, SH3RF1,
CEACAM5, NPM1, APLP2, PCSK5, TUG1, LURAP1L, EIF4G2, FNIP1, DNAJC5, RBM47, RPS3, TMF1, HYOU1, GCLC, FTH1, TJP1, HSPD1, MB21D2, CEMIP2, CLMN, AHR, FXR1, ITGB8, SORL1, LCN2,
SPATS2L, CENPF, TBC1D8, SIK3, CLTC, LGR4, TEAD1, NTN4, ALCAM, AGR3, COPG1, UGT1A6, HDAC9, CASK, MT2A, COBL, EIF4H, VPS13C, PRAG1, EEF2, EGFR, PCM1, DNAJA1, NFAT5, HMGB2

Decreased expression (100):
NPSR1, MAML2, EMP1, GMDS, GAPDH, TMSB10, GPRC5A, HSD17B12, FLNB, S100A6, ANXA2, HSPA5, TPT1, SCD, S100A10, EHBP1, BCL2L1, TNIK, AGR2, SLC6A14, HSP90B1, CD55, ITGA6, PDIA3, PTMA,
CD46, SLC2A1, ATP1B1, ACTN4, CEMIP, KRT7, TMEM123, KRT8, C6orf132, TPM4, TNFRSF10B, SLC7A11, AGAP1, HLA-A, ABCC3, GNAS, MTHFD1L, WARS1, AUTS2, CCND1, INSIG1, RPL35A, ITGB4, ANKRD11, GFPT1,
HMGCS1, TFRC, PRKCA, MSI2, PPIB, YWHAZ, SLC38A1, PTPN12, ACACA, TRPS1, ZMYND8, DENND1A, LLGL2, FDFT1, DDX5, KLK10, FDPS, SHB, TMBIM1, ZFP36L2, DLG1, KPNB1, PKM, IARS1, WDR45B,
EGLN3, RAB1A, GPX2, RPS24, TMPRSS4, RPL23, HLA-B, EIF4G3, TMCC1, EGR1, TES, MYL12B, FBXO11, RRBP1, RPL34, HLA-C, CHCHD2, ONECUT3, ACSL3, FOXN2, ITGB1, FASN, ARHGAP6, ANO1, P4HB

Gene list: Pralsetinib_KATO III
Pralsetinib perturbation in KATO III cell line (Tahoe Therapeutics)
